Organism: Homo sapiens
Source: Harmonizome dataset NIBR DRUG-seq U2OS MoA Box Gene Expression Profiles
Set type: drug perturbation
Association: gene-drug perturbation associations by differential expression of gene following drug perturbation
Measurement: gene expression by RNA-seq

Increased expression (39):
RPLP2, C19orf33, GUK1, TIMP1, COX5B, APRT, ATP6V0B, RPS15, RPS29, RPS5, FAU, RPL18A, CRYAB, LGALS1, KRT18, ELOB, RPS21, HDAC5, S100A9, RPL38, COX6B1, RPL28, MVP, C12orf57, RPL35,
SSR4, TNNI3, KLRC3, TMSB10, RPS19, TSTD1, MZT2B, MYL2, NDUFA3, ROMO1, RPL31, KRT17, RHOC, COX8A

Decreased expression (3):
- FARP1 (FERM, ARH/RhoGEF and pleckstrin domain protein 1)
- MTHFD2 (methylenetetrahydrofolate dehydrogenase (NADP+ dependent) 2, methenyltetrahydrofolate cyclohydrolase)
- SLC25A21 (solute carrier family 25 member 21)

Gene set: CB-83-ZW70_10uM
Dose=10uM, Bumetanide, Inhibits the sodium-potassium ATPase pump targeting CA4, CA5A, GPR35, SLC12A1, SLC12A2, SLC12A4, CA5B, SLC12A5 (Novartis, 2471)
Link: https://pubchem.ncbi.nlm.nih.gov/compound/2471
